Organism: Rattus norvegicus
Source: Enrichr library DrugMatrix
Set type: genes differentially expressed in rat or human cells and tissues after a compound
Resource: https://ntp.niehs.nih.gov/drugmatrix/

Up-regulated or higher (299):
Cideb, Babam2, Acaa1b, Tmub1, Stbd1, Tmed2, C18h18orf32, Snx3, Enpep, Cyp2e1, Mrps14, Timm23, Exosc4, Erlin1, Mpst, Copb2, Prph, Tsku, Tmem218, Anapc11, Spcs3, Rps10, Tmem205, Bckdhb, Sfr1,
Tmbim6, Gdi2, Ran, Ugdh, Adh4, Hoga1, Vps29, Prdx1, Ndufs7, Etf1, Csad, Psma1, Mrpl14, Nedd8, Rpl21, P4hb, Dcxr, Ftcd, Sdhb, Hsd17b2, Tuba1b, Gys2, Stat2, Rps17, Dctpp1,
Cmbl, Dsp, Hprt1, Pdia3, Lsm10, Psmb2, Gpat4, Atp5mf, Adh1c, Rps19, Slc2a2, Naxe, Pck1, Gch1, Cldn3, Sephs2, Hsbp1, Cbr4, Tceal9, Psmc4, Hspb8, Gstt1, Mgat4b, Dstn, Immt,
Tst, Gstm1, Gsta3, Sult1e1, Txn1, C5h1orf210, Bet1, Slc37a4, G6pd, Tmem256, Ces1c, Pold4, Ces1e, Psmb7, Hikeshi, Fam111a, Vdac2, Mrpl27, Rpl18, Bkgd, Ugp2, Bri3, Snrpel1, Cops9, Cox14, Fth1,
Bola1, Cox17, Ppp4r3a, Anapc5, Retsat, Copa, Uqcrc2, Tmt1a, Slc38a3, Nit1, Ilk, Qprt, Cyp3a23-3a1, Gnmt, Hacl1, Lsm8, Uqcc2, Usp5, Gclm, Cisd1, Sod1, Mat1a, Eef1b2, Mrpl30, Cd302,
Fbp1, Ca5a, Farsb, Sar1b, Rnf139, Ppa1, Churc1, Mbl1, RGD1561181, Esd, C1h11orf58, Nr1h3, Hsd3b7, Mrps23, Urah, Ndufb8, Rps11, Psma4, Adra2b, Sds, Tcp1, Psmd12, Gstp1, Akr7a3, Psma2,
Mtch2, Msrb1, Emc3, Tat, Nupr1, Hmgcr, Psmd6, Hp, Gemin6, Alas1, Cyp2c11, Slc25a10, Cd63, Adi1, Gadd45gip1, Prdx2, Eci3, Ppif, Ugt2b15, Fbxo21, Rnf7, Klf15, Selenow, Nr0b2, Dhrs3,
Csde1, Slc2a5, Ptgr1, Grpel1, Mcee, Slc25a20, Acaa2, Eif2s2, Gsr, Gsta2, Lamtor4, Atp5mc1, Manf, Orm1, Ebpl, Amigo3, Usp2, Enpp2, Uqcrh, Bzw1, Pfkfb1, Arg1, Timm13, Ciao2a, Echs1,
Pole4, Fh, Atp5po, Samm50, Txndc15, Inmt, Slc25a33, Lcat, Snrnp25, Ephx1, Yipf5, Cox5a, Map2k5, Cpq, Stap2, Selenop, Tmem150a, Atp5pb, Cnpy3, Psmd13, Hrg, Creg1, Isca2, Ankrd46, Npm1,
Pbld1, Nqo1, Shmt2, Isyna1, Mgst1, Ak3, Apoc1, Pgrmc1, Tmem223, Plau, Tm4sf4, Swi5, Mrpl17, Atp5mc3, Ppp1cc, Azgp1, Rpl10a, Abcc2, Vmp1, Slc25a3, Gstt3, Selenbp1, Tram1, Nit2, Psmb3,
Rexo2, Psme4, Atp6v1c1, Mrpl18, Ppp1ca, Clpp, Creld2, Crym, Rdh16, Acy1, Serp1, Rack1, Ang, Akr1a1, Dhrs1, Rcl1, Psma6, Rab5if, Tmem126a, Nherf1, Herpud1, Stmp1, Pdia4, UGT1A6, Cavin3,
Mrpl32, Dnajc3, Zfp354a, Klkb1, Iah1, Cyp3a18, Pgap6, Amacr, Mrps24, Fkbp11, Gnpnat1, Mfsd2a, Tmem50a, Fmo5, Dpys, Rps3a, Rps6, Cyp7a1, Mrps16, Cisd3, Abat, Pfdn1, Tmem14c

Down-regulated or lower (301):
A2m Aadat Abcb11 Abcc6 Abhd2 Acadvl Acp2 Acsl1 Acsl3 Acsl4 Adora3 Adprs Adtrp Agt Aif1 Ak2 Akr1c14 Akr1d1 Alad Alb Alcam Aldh6a1 Amfr Ankrd13c Apcs
Apoa1 Apoa2 Apoa5 Apoe Arap1 Arf4 Arf5 Arhgef19 Asgr2 Atp5f1a Atp5f1c Atp6ap2 Avpr1a Baat Banf1 Bmal1 Bsg Btg2 Bud31 C13h1orf115 C1qc C1s C2 C3 C4bpa
C4bpb C5l1 C9 Ca3 Capn15 Carhsp1 Ccl6 Cd14 Cdc50a Cdh1 Cdo1 Cela1 Cept1 Cfi Chka Chst10 Clp1 Clpx Clu Cnppd1 Comt Cp Cpb2 Crot Cth
Ctsf Ctsl Cul3 Cxcl1 Cxcl12 Cxxc5 Cycs Cyp1a2 Cyp2a2 Cyp2c22 Cyp2c6 Cyp2f4 Cyp4f6 Cyp51 Dab2ip Dapk1 Ddc Ddx1 Dgat2 Diaph1 Dio1 Dlc1 Dmgdh Dnase1l3 Dpp4
Dpyd Dram2 Ebp Ece1 Egfr Ei24 Ephx2 Ethe1 F10 Faap24 Fabp1 Fabp7 Fads1 Fads2 Fahd2a Fbxo9 Fbxw5 Fcna Fetub Furin G0s2 G6pc1 Gbe1 Gc Gck
Gckr Gjb1 Gk Gldc Glod5 Grhpr Gucy1b2 Gusb H1f0 Hadh Hao2 Havcr1 Hmga2 Hnrnpk Hnrnpm HSD3B Hspa8 Ibsp Id2 Inhbe Insig2 Irf2bpl Itih3 Itih4 Ivd
Kank1 Kgd4 Pnp Kynu Lcn2 Ldha Ldhal1 Lhpp Lipc Litaf Lman1 LOC120101643 LOC679725 Lrp1 Lsr Luc7l2 Lypla2 Mag Mal2 Maob Marchf6 Mdh2 Mgat3 Mpc1 Mrfap1
Mtarc1 Mtarc2 Ncl-ps1 Ndufa3 Ndufa5 Nfe2l2 Nlgn2 Nme2 Nos2 Notch2 Nptxr Nr1h4 Nrep Nsdhl Nt5e Nudt4 Osgin1 Pabir1 Pah Pcbp1 Pecr Pemt Pgk1 Pgrmc2 Pigr
Pitpnb Pkdcc Plbd1 Plpp3 Pmpca Pmvk Pnrc1 Polr2i Pon1 Pon2 Popdc2 Prelid1 Proc Prodh2 Psme2 Psmg1 Pttg1ip Pxmp2 Pyroxd2 Rab38 Rab6a Rarres2 Rbis Rbm39 Rbm8a
Rbp1 Rcbtb2 RGD1564906 RGD1565157 Rida Rnase4 Rnf10 Rnf128 Rpl12 Rpl23 Rpl39 Rpl6 Rps20 Rps8 RT1-Da Sc5d Scarb1 Scn4a Scp2 Sdf2l1 Secisbp2l Selenof Serpina3c Serpina3m Serpina3n
Serpind1 Sert1 Shfl Sigmar1 Slc10a1 Slc16a1 Slc19a2 Slc22a7 Slc6a13 Slco1a1 Slco2b1 Smad5 Smpd1 Snx5 Sparc Spp2 Srd5a1 Srsf11 St3gal6 Stat3 Stt3b Sub1 Sult1a1 SULT1C1 Sult2a1
Tacr1 Tent2 Tgm2 Tgoln2 Timm10 Tmem135 Tmem176a Tnfrsf9 Tpt1 Tsc22d1 Tspan3 Ttc13 Txnip Uba2 Ube2b Ube2f Ubl3 Upb1 Vegfa Vkorc1 Vps51 Vtn Yipf1 Zfand6 Zfhx4
Zfp36l1

Gene list: NN-Dimethylformamide-140 mg/kg in Saline-Rat-Liver-3d
